Organism: Rattus norvegicus
Source: Enrichr library TG GATES 2020
Set type: genes differentially expressed in rat or human cells and tissues after a compound
Resource: https://toxico.nibiohn.go.jp/english/

Genes (94):
Apol7a, Art2b, Aspm, Atp6ap1l, Atxn7l1, Aurka, Aurkb, Bdh2, Birc5, Bub1, C2h1orf162, Capg, Cbx1, Ccl6, Ccna2, Ccnb1, Ccnb2, Ccnf, Ccnl2, Ccpg1, Cdc20, Cdc42ep3, Cdca3, Cenpn, Cenpq,
Cflar, Chd9, Cisd2, Clock, Cyba, Cyp3a18, Ect2, Fgf21, Galnt1, Gbp7, Hmmr, Hnrnpa2b1, Hnrnpu, Ifit1, Igtp, Il7, Itgal, Kif20a, Kif20b, Kif22, Kif23, Knstrn, Cdk1, Lgals3, LOC100909928,
LOC100911030, LOC100912093, LOC100912151, LOC100912167, LOC102555928, Lox, Lrp3, Mcub, Mif, Mki67, Ms4a6a, Nusap1, Ofd1, Pabpn1, Pcf11, Ppm1k, Prc1, Psma7, Pttg1, Rab30, Racgap1, RT1-CE5, Sall1, Shcbp1, Slc15a3,
Slc16a6, Slc4a1, Slc8a1, Socs2, Spc25, Spink1, Strbp, Sult2a6, Sync, Tacc3, Tfcp2, Top2a, Ube2c, Ube2o, Vegfb, Zbtb1, Zfp207, Zfp212, Zfp292

Set: 9hr etoposide
